Organism: Homo sapiens
Source: BioGRID ORCS
Library: Human Activity-optimized genome-wide library (CRISPRn, knockout, Cas9)
Format: Pool, negative selection
Genes scored: 11632
Analysis: BAGEL
Hit criterion: Score.1 (Bayes Factor) > 0.0
Study: Liu J (2019), PMID 31316073

Hits (1536):
MAPK1, ABL1, PELO, HSPA5, AHCYL1, RPL10, ESPL1, SMCHD1, DDX54, RPS3A, DYNC1H1, MVD, ATIC, CCDC116, RAD9A, SOS1, RAB36, UBE2I, UBA3, DDX23, GPN2, RABGGTA, PSMB6, CAD, CDIPT,
GATA1, REXO2, POLE2, ATP6V1B2, GAB2, SCD, MTHFD1, INCENP, IARS2, HSCB, DDX46, PRC1, RPS14, CDC45, NOP58, SMC3, CENPM, LAMC3, TBCC, DHX35, NRF1, SDF2L1, RPL5, HSD17B12, RPL7A,
RPL13A, EEF1A1, MRPS16, FIBCD1, RPL9, NOB1, GNAZ, DARS1, EIF4A1, PTPMT1, EIF5, COPE, VPS52, FPGS, MED15, WDR5, RFC3, MAT2A, DNM1L, GRB2, DHDDS, CDC23, IMPDH2, EP300, ZMAT2,
PES1, DNAJC17, PSMC4, RTL10, ATP1A1, HIRA, ARVCF, SMG5, PPM1F, NUP62, PFAS, DHX30, WDR18, PRPF6, NGDN, CARS1, RRM2, RPL37, FKBPL, NAA25, POLE, UFD1, VPS53, SNRPB, TMX2,
YPEL1, HMGCS1, NCAPH, RPS9, THG1L, GLE1, GTF2H3, MTPAP, LDB1, RARS1, RPS25, RPL34, PCYT1A, RBM25, KAT5, EXOSC5, TOP3B, LMO2, POLD2, AIFM3, MYB, PFDN6, FBXW11, ZBTB11, PPCDC,
SCAF1, TSR2, POLR2F, TXNRD2, NDOR1, MAU2, COASY, TARS2, POLR1F, WDR36, MYT1L, RBM19, MCM2, NRDE2, FAM50A, SFPQ, CACTIN, PSMD7, CDC7, VPS29, KLHL22, MED20, SEC61A1, PPP2R1A, PRAME,
RAD17, ATL2, RANBP1, NOC2L, CDC40, MED14, ZNF280B, RPL38, MRPS27, LENG8, GFER, OSBP, CDH24, SNAPC5, PTPN1, SF3A1, ATRIP, AP2S1, EIF1AD, SSBP3, GNB1L, TFIP11, RPN1, SHQ1, RPS27A,
URB2, RBBP4, PPCS, CRLS1, TAF1C, WDR46, RTF2, GINS1, TNPO1, EEF1G, QRSL1, HUS1, ZNHIT2, ACO2, LTV1, CRKL, PSMB5, FIP1L1, CDS2, ARL1, FDPS, PCF11, CBFA2T3, PGD, ZNF622,
SUPT16H, ZMIZ1, MRPL37, NFS1, TINF2, AIF1L, RBM39, DCTN3, MRPL41, SDHB, ARMC7, SLC20A1, SSBP1, SDHA, VPS18, RPL31, ATP6AP2, INO80, TXN2, WDR82, CACNA1S, MRPL44, MRPS35, SF3B4, PPP1CB,
DCPS, ZNF280A, SCAP, MEN1, EXTL1, RAD51, DLD, INTS5, CHMP1A, CSTF3, RPL22, TAF5, YTHDC1, WNK1, NOP10, MRPL42, GCLC, ITPK1, KIN, CHD4, PPP2R3C, TBCB, PSMD6, NCAPD2, AAMP,
MED16, SLC7A5, LSM4, ELP3, RFT1, YME1L1, AIRIM, CDCA8, CTC1, ANKLE2, NALF1, UBA2, THOC7, TAF6L, SLC7A6OS, PPIE, PDCD11, RILPL1, NOL12, SAP30BP, POLR3E, BRIX1, PGS1, POP4, MRPL10,
SLC7A4, EIF2B4, CENPI, TEF, CREBBP, WDR55, RNPC3, ESS2, PSMD2, IDH3A, XRN2, VMA22, EIF2B2, SLC16A1, LSM3, RPL7, TTYH1, WDR1, MRPS2, TMED2, ZC3H4, YEATS2, EMC3, RPA3, MYH9,
PRORP, TSEN34, EIF3E, TRMT2A, CCDC27, SART1, GPN1, MICOS10, TNNT2, HSP90AB1, ZDHHC8, POP7, SBDS, STN1, BCCIP, POLR3D, TRIM28, DUT, NDUFAB1, P2RX6, HYOU1, FAM78A, FBL, PNO1, ANKRD11,
EMC1, PI4KA, RPTOR, FLVCR1, ARID3C, AURKA, PTPN11, KMT2A, EBNA1BP2, ILF2, GARS1, SDHD, TUBA8, PISD, NUP98, PYGB, MRPS22, SMNDC1, MAX, COX7C, CUL1, MRPL17, MBTPS2, MED1, COL2A1,
PPIA, DHX38, MOCS3, BCL2L1, TANGO2, USP22, MRPS21, TADA3, CNNM3, FCF1, SUGP1, CIBAR2, NSMCE1, POT1, MRPS18B, BRF2, SEPTIN5, PPP1R11, MYH7B, EIF4G1, ATP6AP1, MED21, KANSL1, MRPL16, VWA7,
WDR26, NPAT, MTREX, ECT2, MED7, LIG1, ZNHIT3, MRPL21, COPS5, AGPAT1, EIF2AK4, LARS2, SOD1, TRPM7, ANAPC10, AFG3L2, CENPN, CMIP, RAI1, USP10, CYB5B, EPS8L3, COMT, POLD1, BAG6,
HARS2, INPPL1, TMED10, NUBP2, MED8, MRPS18A, YAE1, HNRNPA3, TRAPPC11, HIVEP3, SIPA1, BAZ2A, CYP27B1, NOPCHAP1, TBATA, SHOC2, NRBP1, FDXR, SMARCA4, GRB7, MRPS6, CCNC, SRP54, SNF8, ZBTB17,
LIN52, MDC1, STAG3, MYBL2, MMS19, ELP6, EMC7, MED24, EIF1AX, ALYREF, SERPIND1, DOCK6, EP400, PTCD3, NUBP1, TMEM63A, EXOSC10, EHBP1L1, ZC3H18, NARS2, STIP1, SCO2, TBC1D31, MBTPS1, EFS,
ATXN1, URB1, MRPS5, SLC6A17, RAF1, PPP1CA, CHKA, TOP3A, NUP188, QRICH1, WTAP, TSPYL2, BCS1L, UTP6, TAFAZZIN, DAP3, ITPRIPL1, KEAP1, MMP17, ACBD4, MED9, PWP1, MTOR, MRPL20, NAE1,
RBM22, TRIP12, H2AC20, IGF1R, SPINDOC, RTF1, CWC22, MRPL23, TTF1, FTH1, EIF3L, GTF3C4, GBF1, PSMD8, DARS2, HAPSTR1, FBXO41, CENPK, MIS18A, C14orf93, VPS13D, H2BC21, USP37, KANSL2, MRPL3,
TAF1, E4F1, GTF2A2, TAF3, DNAJC16, CSRNP1, CTNNBL1, KDM8, TEX10, HAUS4, CIAPIN1, ZCRB1, THAP7, SUPT7L, ELP5, MRPL11, ZFPM2, RRP9, TUBGCP4, PGM3, ARHGAP33, CEP68, OGFR, PCM1, MED26,
POLR3B, SNIP1, RFXANK, KCTD21, TRMT10C, PITRM1, RBBP5, MRTFA, WDR7, RRP7A, CACNA1A, EARS2, DDX6, LEO1, ALG11, PTEN, ACTG2, PLEKHG2, CTU2, ANAPC15, LRPPRC, RTN4R, PLCB3, MAPK14, SUPT20H,
ACIN1, GPR75, AARS2, ACTR8, ABCB7, CNOT1, TRMT6, MFAP1, MCRS1, SERPING1, ALDH18A1, PPP1R18, FRMPD2, GGA3, PMVK, DEF6, WIPF3, EFR3A, MMGT1, TAF8, MRPL51, PPP2R5B, TAF7, SRSF10, PLD3,
AKT1S1, SRF, SP7, ASH2L, SETD1A, VPS54, MYO7A, NAA15, SEC16A, PCBP1, POLR1E, SCARF2, KIAA1614, CLTCL1, LENG1, ADAMTS14, SETD1B, PHGDH, POFUT4, TBCA, STAT6, CPNE7, TCF3, SNAP29, FXN,
NOM1, PRR12, CEACAM5, PTTG1, L3MBTL2, MRPS23, THAP1, SLC12A9, PNPT1, CENPW, MRPL40, NDST2, PIM1, UTP14A, GTF2E2, FZR1, KCNA2, ZFPM1, MYO18A, POLA1, TRAIP, BRD2, KIF5A, TCEA1, URM1,
NSL1, GNAI3, PET117, SYVN1, MCM6, LSM10, FNBP4, H2BC7, AATF, KIF15, TPI1, SMTN, ART5, KIF3C, MRPL39, POLR3GL, ATP6V0D1, IPO11, RPRD2, PIK3C3, ATP5PB, VIRMA, ESRRA, RC3H1, RASGRP2,
BICDL1, CUL2, CAND2, RNMT, CCDC86, DDX19A, METTL14, CLSPN, YBX1, UBE2S, TKT, METAP2, TEFM, MUC6, TUBGCP5, CAPN9, CSDE1, NUP43, PRDM10, PNISR, YDJC, TAMM41, CRACDL, RTTN, ARHGEF4,
NCAPG, HIP1R, VASN, SON, LYRM4, BRD4, STRIP1, TACR2, TIGD3, ZNF541, DCTN2, ZNF367, NUCLEOLIN, GNL3L, DDX1, DDX11, USP1, PGAP6, SIN3A, INAVA, SMARCD1, ZWINT, SETD2, CHRDL2, VPS51,
TEN1, ENO1, GPKOW, MNT, AGBL5, ZFP91, TAF15, DPF2, PLEKHA4, SLC38A2, OIP5, MIS12, FEN1, IGF2R, HCLS1, GET1, HNRNPH1, PDRG1, RAD1, LEMD2, MAP3K11, ANKRD49, SAMD4B, LRP3, CAPZB,
SPRTN, ACRBP, ZNF22, DHX36, MIDEAS, CABIN1, ATXN10, ZEB2, BMS1, NEU1, SNX33, ZNF513, IPO7, GEMIN4, SNX15, GFPT1, ESF1, MRPL13, RRAGA, VDAC2, NAA30, MAGEE1, TBX1, MRPS11, GSDMC,
MGAT3, ATXN7L1, UTP3, MNAT1, FHOD3, GALNT9, USP35, DDX39B, DNAJC11, SRCAP, RNF40, NOLC1, MED19, NTF4, CUL7, CALD1, SNRPC, ATP6V1C1, TAF13, IREB2, BICD2, CENPT, PRODH, CHTF18, CREB5,
CDRT15L2, DDX24, TMEM41A, KIF20A, ABCD4, CXXC1, CASC3, ELP1, SLC1A5, MRTO4, POLG, SLC23A3, SCUBE1, SUMO2, ZNF335, ZFP36, MYRIP, CCR10, ITGAM, TPRKB, WTIP, HAUS8, PDCD2, NEDD1, DHX16,
NFYC, SMARCB1, PTGFRN, SELENON, PPP4R2, AGAP2, JTB, SAMD14, U2SURP, YIPF3, SRRM2, C19orf53, FMNL2, RCC1L, NCAPG2, NCR3, CRELD1, UQCRC2, TRAPPC4, RINT1, ATXN1L, FAM149B1, ZNF74, STEAP3, MIB1,
FADS2, SSH3, SDE2, METTL3, BLTP2, HEATR3, SYDE1, NAF1, CD22, SYT8, BAP1, IFNGR2, LTB, IKBKB, RANBP3, BLCAP, GABPB1, VPS37C, SIGLEC6, NUDT2, MYO1G, PIAS4, E2F2, FBN1, SP1,
DNASE2, SLC41A1, B4GALNT4, MED6, MRPL15, SYNJ2, RIF1, TSLIG3B, KRT80, CITED2, CUL9, DNAH10, ACKR5, LAT, GET3, HGS, METTL17, NFE2, POLD3, TYMS, ATXN2L, GNL2, LCMT1, MRPL49, SLC4A3,
PNRC2, SPEN, CDC25A, SERTAD3, ERCC6L, CTCF, COG4, RILPL2, ERCC1, ZNF333, GDPD5, SPG7, ARL8B, KAT6B, WARS2, PARS2, CREB3L3, RASSF4, ZNF407, PRDM11, IRX6, H3C2, GPC5, ZCCHC7, GDE1,
TBL1XR1, EXOSC9, MAP7D1, CTTN, CDCA5, SMG7, ARMH1, SLC31A1, ISYNA1, AGT, COL3A1, NELFE, LAD1, AIFM2, TSFM, FOXL1, PRKD2, CUL3, MED10, TACC3, MAP2K3, KRABD5, ZFYVE27, DPY30, CDH3,
TADA2B, DYNLRB1, GPATCH1, UNC13D, MTBP, ZNF777, MAN1C1, CC2D1B, TBC1D25, NOP53, BRF1, POLM, PEX26, EIF4ENIF1, ZBTB7A, TENT4B, NACAD, CLASRP, KNL1, DYRK1A, NIPBL, FLCN, IL11RA, TYRO3, MAP3K3,
GEMIN2, FBXO28, EPAS1, SNUPN, PDE3A, NPAS1, PLEKHG5, SMC6, OSBPL7, EMC4, LIPT1, DPH3, ZNF781, DICER1, RTEL1, CCNB2, DENND2A, CSF1, MKNK1, CSNK1D, PRPF40B, NUP205, ATP1B3, KIAA1217, MAPK1IP1L,
PPP1R10, SDSL, SYF2, FOXG1, MRPL47, MRPL48, ESPN, PPP1CC, SPTB, PAF1, VEZT, CCDC157, MED25, STRAP, UNC45A, RPP40, NOL8, HIP1, KIF14, PRKG1, KLHDC4, KMT2B, PPP6C, MSS51, PARP3,
MRPL36, BOP1, VPS35, MAVS, GIGYF2, DNAAF8, LRFN1, TEDC1, SCRIB, AEBP1, ACTR1A, AFF1, CDK5RAP2, ERCC6, LCN10, OTOF, DDX59, MTCL3, XRCC3, ERVW-1, EXOC3, SCAF4, NPM1, HAUS2, TEAD3,
NAALADL1, MED13L, AMER3, ZNF395, OGA, ARHGAP45, PAK2, DLGAP3, EIF4G2, CRACD, R3HCC1, NOC3L, LRIF1, FKBP10, COX6C, NUP107, ZNF830, PIP4K2C, RCCD1, ELOF1, THAP11, NAT8, HCRTR1, NELFCD, LAG3,
GPC2, PSMG4, SYPL2, PRCC, DAPK3, KCNQ4, VHL, SAP130, ALDH1L1, XPO5, SEC23B, TBC1D17, MED28, AMBRA1, NSUN4, ZNF641, SLC25A3, MAPK15, SPINT1, COPS2, DSCC1, DRG1, ERLEC1, CAPNS2, ROCK2,
CELSR2, MTR, ZFC3H1, ZSWIM8, COX5A, SEC61A2, CLPTM1, IPO4, FAM219A, CAPN12, MRPL22, TOPBP1, PNN, CDK13, AP2M1, TTBK1, SVOPL, MYBPC1, ZFR, APLP1, DMTF1, ATG2A, MAG, MTMR3, PRPF18,
ADAMTSL4, DAND5, PSAP, CDK8, WRAP73, DDX3X, ZYX, SPOCK2, ZBTB7B, FKBP2, FBXL19, PYGM, TRNT1, CCDC88B, TMEM94, DVL2, CDYL, PAQR6, SLC25A25, WAC, KIF13B, COG5, ADCY3, YEATS4, ZDHHC1,
SCYL1, LTA, CES2, PLEC, LGI4, PATL1, ZFHX2, SCMH1, IFT54, PFKP, GRHPR, MIS18BP1, TUBA1B, MRPL52, NYAP1, COPS4, RXFP4, USP36, ITPRIP, TSPYL1, FIS1, PROKR2, HAUS3, CFDP1, AZIN1,
PHLDB1, RNF215, UBE2A, LRRC43, ARHGEF1, ST3GAL2, DPH1, METTL5, TCOF1, AGBL4, CPEB3, SSRP1, TXNRD1, PEX10, ACTR6, APOBR, YJEFN3, PDE1B, CSMD2, NUP54, MAGEA8, NCOR2, INTS2, DNAJC22, ASF1A,
ANK2, VPS4A, EMC2, CCDC59, SKA3, EFNB3, PPP1R7, CCDC12, UNC119B, GPRIN1, ZNF608, MRPS7, CWF19L1, STAT5B, PRRC2B, GSE1, RICTOR, SPOCD1, SYNGAP1, CPNE5, ZBTB39, KCMF1, SLC38A5, ATP1A2, PRPF39,
LRP4, MTA2, PITPNM3, TARBP2, NCOA5, KCNIP3, CEPT1, THRSP, CDCA7, FIGN, COX4I2, TSEN2, MICALL2, WRAP53, CTSF, LINGO1, ACLY, CENPH, MMACHC, AKAP6, CHRM1, XYLT2, STARD8, GAPDHS, CHAMP1,
BCL9L, TRIM41, SOS2, CCDC97, RGL3, IER2, PLEKHH1, DDR1, MAD2L2, KDM2B, TGS1, TBKBP1, CNGB1, ATP1A3, NFKBID, CARD10, CARS2, STAC2, FBXO10, NUMA1, PFDN5, ETV4, DAZAP2, ELP4, LSR,
C6orf132, EXOC8, XRCC1, NFATC4, RNF113A, TCEAL4, NAA20, REC8, HK2, PPIH, SHC1, REG4, COQ8B, GATAD2A, GUCD1, MPO, GARIN5A, OSBP2, SPAG9, SBSN, DENND2D, PDE4DIP, HDAC11, PEX5, AP1G2,
SRP68, TMEM105, OTOP2, CCDC180, EGFL8, PRG4, REXO1, CHTF8, SLC13A2, COX7B, SLC38A7, PBXIP1, GSS, LRWD1, SMPD3, RCC2, ZNF430, ATP6V1H, SP3, FHL2, CHMP5, PSD4, KDM1A, BIRC7, RNF8,
MTF1, KDM3B, MIPEP, KIF4A, TTK, USP49, NEMF, MFN2, H2AZ1, SDHAF2, RAPSN, CDC6, ZNF675, TFAP2E, FUT4, CD6, HNF1A, KLHDC8A, GRAMD1A, MRPL33, GHRL, LRRN4, MAP4K2, PRUNE1, NSMCE2,
NUDT17, COL9A3, RUNX1, NOTCH4, PRSS45P, VPS37B, TRPM2, RDH12, NECAB3, SYT9, HTATSF1, COL17A1, DAXX, GPRC5B, NCAPH2, PTMA, GOLGA3, TNNI3, HSD11B1L, ZNF497, TMEM132B, TUBB4A, RBBP8NL, TNPO2, MRPL9,
ATF6B, SMARCC2, ACSF2, KCTD10, PLK4, SRPRB, ARPC4, CWC25, PHF2, NUFIP1, TAF4, NDE1, RPAP3, USP54, MAMSTR, JAML, ENTREP3, FAM151A, SEC22C, RXRB, MYLIP, B3GNT4, MED31, EHMT2, GTF2F1,
KLHL18, USF2, TPSG1, THAP4, KLC4, RELA, APOBEC3G, RTN3, TMEM259, LMOD2, SMUG1, XYLB, DNAJB13, RPRD1A, FAM32A, PIAS1, CXCL16, TTC5, MYO1H, ERMAP, PPRC1, GSTP1, SP9, TTC39A, FAM20A,
RPRD1B, MAP10, MCL1, DERL2, TSG101, ICAM3, EAPP, USP9X, RELT, BEST1, GTF2A1, PRRT4, MED23, COL15A1, NUP153, SAMD9L, MED29, ZNF646, FLII, HNRNPUL2, KDM2A, ERAL1, KLC3, B3GNT2, RALB,
LYL1, AMER1, NAA40, SRP14, MPRIP, WDR90, LIAS, SGIP1, NRBF2, TIE1, FOXA3, CACNA1I, PLEKHJ1, LRRC18, HASPIN, ZMYM3, MYH4, TAFA3, ASCC2, ANKRD35, RAB4B, VMA21, MVB12A, AVIL, DAAM1,
PTCH2, RTRAF, MS4A15, USP4, PFKM, NFASC, PLBD2, ASPHD1, RBM5, SGCA, TAF2, PTBP1, CD81, AFG2A, HOOK2, HAAO, SLC26A10P, MAPK6, UFC1, ANG, SCN8A, SCFD1, CSF2RB, MYOM3, NELFA,
EIF3K, SOWAHC, BCAM, INTS10, KLF16, CEACAM3, TRIM24, PCDHAC1, MARCHF10, RPIA, MROH7, PABPC4, MPND, ESPNL, AMPD1, H2BC4, UVSSA, RGS9, PACS1, CENPL, TUBA1C, GOSR2, USHBP1, GPR161, UNC13A,
ATP6V1G2, RPUSD4, CCNF, ASF1B, CACNA2D2, PDZD7, RPN2, AKAP1, VWCE, CCDC142, CCDC87, SLC4A7, SUCLG1, WDR4, RASAL3, LZTR1, MTHFD2, CBLC, LCN12, CEP57, TMED8, LSM5, PDAP1, TMEM186, SFSWAP,
RNF214, MAD1L1, CPNE6, SMC5, TMEM63B, MACIR, NOTCH2, MTCH2, TMUB2, ATP2C2, RADIL

Screen: Cell-essential genes in K-562
Genes with a Scaled Bayesian Factor (BF) greater than 0 were identified as fitness genes (hits) for this cell line in this CRISPR screen. A cutoff threshold for gene hit identification was set to a false discovery rate (FDR) of 0.01.   An SpCas9-based human mono-cistronic library was used.
Cells: K-562 (Chronic Myeloid Leukemia Cell Line)
Setup: Timecourse, 4 Weeks
Phenotype: cell proliferation
